Organism: Homo sapiens
Source: BioGRID ORCS
Library: Brunello (human) (CRISPRn, knockout, Cas9)
Format: Pool, positive selection
Genes scored: 19115
Analysis: MaGeCK
Hit criterion: Score.1 (FDR) < 0.25
Study: Grodzki M (2022), PMID 35086559

Hits (88):
- VMP1 (vacuole membrane protein 1): FDR 0.000309
- TMEM41B (transmembrane protein 41B): FDR 0.000309
- CCZ1B (CCZ1B vacuolar protein trafficking and biogenesis associated): FDR 0.000309
- MDH1 (malate dehydrogenase 1): FDR 0.000309
- SMARCB1 (SWI/SNF related BAF chromatin remodeling complex subunit B1): FDR 0.000309
- ADNP (activity dependent neuroprotector homeobox): FDR 0.000309
- SMARCA4 (SWI/SNF related BAF chromatin remodeling complex subunit ATPase 4): FDR 0.000309
- SLC35D1 (solute carrier family 35 member D1): FDR 0.000309
- WDR81 (WD repeat domain 81): FDR 0.000309
- TMED10 (transmembrane p24 trafficking protein 10): FDR 0.000309
- CCZ1 (CCZ1 vacuolar protein trafficking and biogenesis associated): FDR 0.000309
- TAPT1 (transmembrane anterior posterior transformation 1): FDR 0.000309
- SLC35A1 (solute carrier family 35 member A1): FDR 0.000309
- SLC35B2 (solute carrier family 35 member B2): FDR 0.000309
- NXPE3 (neurexophilin and PC-esterase domain family member 3): FDR 0.000309
- GABPB1 (GA binding protein transcription factor subunit beta 1): FDR 0.000309
- PHRF1 (PHD and ring finger domains 1): FDR 0.00234
- ANO9 (anoctamin 9): FDR 0.00234
- C1GALT1 (core 1 synthase, glycoprotein-N-acetylgalactosamine 3-beta-galactosyltransferase 1): FDR 0.00234
- TXN (thioredoxin): FDR 0.00272
- CASD1 (CAS1 domain sialic acid O acetyltransferase 1): FDR 0.00307
- WDR91 (WD repeat domain 91): FDR 0.00337
- SUCO (SUN domain containing ossification factor): FDR 0.00351
- RAB7A (RAB7A, member RAS oncogene family): FDR 0.00351
- SLC39A9 (solute carrier family 39 member 9): FDR 0.00812
- DOCK5 (dedicator of cytokinesis 5): FDR 0.00857
- GET3 (guided entry of tail-anchored proteins factor 3, ATPase): FDR 0.00862
- SIGIRR (single Ig and TIR domain containing): FDR 0.0171
- SEC61B (SEC61 translocon subunit beta): FDR 0.02
- IFITM1 (interferon induced transmembrane protein 1): FDR 0.02
- EXT2 (exostosin glycosyltransferase 2): FDR 0.02
- GET4 (guided entry of tail-anchored proteins factor 4): FDR 0.02
- INPP5K (inositol polyphosphate-5-phosphatase K): FDR 0.0209
- TM9SF3 (transmembrane 9 superfamily member 3): FDR 0.0249
- IFITM2 (interferon induced transmembrane protein 2): FDR 0.025
- TRAF3IP2 (TRAF3 interacting protein 2): FDR 0.0331
- YBX3 (Y-box binding protein 3): FDR 0.0352
- DOK2 (docking protein 2): FDR 0.0363
- KRTAP5-7 (keratin associated protein 5-7): FDR 0.0367
- CCDC93 (CCC complex scaffolding subunit CCDC93): FDR 0.0434
- IFITM3 (interferon induced transmembrane protein 3): FDR 0.045
- GET1 (guided entry of tail-anchored proteins factor 1): FDR 0.045
- PTAR1 (protein prenyltransferase alpha subunit repeat containing 1): FDR 0.045
- ARID1A (AT-rich interaction domain 1A): FDR 0.045
- SLC4A11 (solute carrier family 4 member 11): FDR 0.045
- SCARA5 (scavenger receptor class A member 5): FDR 0.0563
- OR52B2 (olfactory receptor family 52 subfamily B member 2): FDR 0.0694
- TMED2 (transmembrane p24 trafficking protein 2): FDR 0.0694
- ITGB8 (integrin subunit beta 8): FDR 0.0741
- KMT2D (lysine methyltransferase 2D): FDR 0.0812
- SMARCC1 (SWI/SNF related BAF chromatin remodeling complex subunit C1): FDR 0.0812
- PANO1 (proapoptotic nucleolar protein 1): FDR 0.086
- ABCB6 (ATP binding cassette subfamily B member 6 (LAN blood group)): FDR 0.0999
- MAST4 (microtubule associated serine/threonine kinase family member 4): FDR 0.106
- CAMLG (calcium modulating ligand): FDR 0.109
- OR10J3 (olfactory receptor family 10 subfamily J member 3 (gene/pseudogene)): FDR 0.109
- VPS16 (VPS16 core subunit of CORVET and HOPS complexes): FDR 0.115
- PERM1 (PPARGC1 and ESRR induced regulator, muscle 1): FDR 0.115
- COMMD4 (COMM domain containing 4): FDR 0.117
- TMEM11 (transmembrane protein 11): FDR 0.122
- VEZF1 (vascular endothelial zinc finger 1): FDR 0.122
- SCGB1C2 (secretoglobin family 1C member 2): FDR 0.122
- CRACR2B (calcium release activated channel regulator 2B): FDR 0.152
- DNAH9 (dynein axonemal heavy chain 9): FDR 0.152
- VAC14 (VAC14 component of PIKFYVE complex): FDR 0.152
- CLMB (calcimembrin): FDR 0.152
- RMC1 (regulator of MON1-CCZ1): FDR 0.152
- TXNRD1 (thioredoxin reductase 1): FDR 0.169
- RASSF7 (Ras association domain family member 7): FDR 0.169
- VPS18 (VPS18 core subunit of CORVET and HOPS complexes): FDR 0.169
- FAT2 (FAT atypical cadherin 2): FDR 0.179
- BTNL9 (butyrophilin like 9): FDR 0.181
- VPS11 (VPS11 core subunit of CORVET and HOPS complexes): FDR 0.182
- MARCHF4 (membrane associated ring-CH-type finger 4): FDR 0.182
- SERP1 (stress associated endoplasmic reticulum protein 1): FDR 0.189
- CBX1 (chromobox 1): FDR 0.189
- VPS29 (VPS29 retromer complex component): FDR 0.19
- SPHK1 (sphingosine kinase 1): FDR 0.196
- FOXL2 (forkhead box L2): FDR 0.199
- LTBP4 (latent transforming growth factor beta binding protein 4): FDR 0.211
- COMMD3 (COMM domain containing 3): FDR 0.212
- LYSET (lysosomal enzyme trafficking factor): FDR 0.221
- C5AR2 (complement C5a receptor 2): FDR 0.222
- SLC39A13 (solute carrier family 39 member 13): FDR 0.222
- IRF7 (interferon regulatory factor 7): FDR 0.226
- TRAF4 (TNF receptor associated factor 4): FDR 0.235
- INTS12 (integrator complex subunit 12): FDR 0.243
- CIMAP1A (ciliary microtubule associated protein 1A): FDR 0.247

Screen: Increased resistance to virus in HEK293T/ACE2, Virus: HCoV-OC43 (Human coronavirus OC43) 0.1 MOI
A genome-wide CRISPR screen was carried out in HEK293T-hACE2 cells to identify host factors required for HCoV-OC43 infection.|(File 8 HEK-OC43_Reinfect-MOI-0.1-32d: MAGeCK HEK293T-Ace2 results for initial HCoV-OC43 infection at MOI 0.1 for an extra 9 days, 32 days total)
Cells: HEK293T/ACE2 (Embryonic Kidney Cell Line)
Setup: Virus Exposure, 32 Days, Virus: HCoV-OC43 (Human coronavirus OC43) 0.1 MOI
Phenotype: response to virus
